Organism: Homo sapiens
Source: Enrichr library LINCS L1000 Chem Pert
Set type: genes differentially expressed after treatment with a drug or compound
Resource: https://clue.io/

Up-regulated or higher (64):
ADRA2B, ALG12, ATP2B1, ATP6V0E1, CA3, CARD8, CCL17, CCP110, CHD5, CRTAP, DBH, DBI, DGCR6L, DNM1L, DNMT1, DTX2, FERMT2, GSAP, HTR3A, HTR5A, HUNK, IDH3B, IGKC, IL22RA1, IQGAP1,
KAT8, KCNMA1, KDM5B, KIF22, KNG1, L1CAM, LAMA2, LHFPL6, LMO4, LOX, MAP2K2, MEIS3P1, MT1G, MTMR7, NBR1, NCR3, NPHP4, NPTN, NRP1, NRXN2, NTRK2, ORC1, PATJ, PIP, PIP4K2A,
POU4F2, PPFIBP2, PPIA, PRR14, RNASEH2A, SEC63, SRCAP, SYNRG, TCF12, TMEM161A, UBR7, WNT7A, WSB2, ZNF83

Down-regulated or lower (43):
- GFI1B (growth factor independent 1B transcriptional repressor)
- GNAS (GNAS complex locus)
- TNFRSF4 (TNF receptor superfamily member 4)
- IKBKE (inhibitor of nuclear factor kappa B kinase subunit epsilon)
- ATXN7L1 (ataxin 7 like 1)
- PARP2 (poly(ADP-ribose) polymerase 2)
- CEP135 (centrosomal protein 135)
- BMP1 (bone morphogenetic protein 1)
- GTF2E2 (general transcription factor IIE subunit 2)
- DUSP3 (dual specificity phosphatase 3)
- STAT5B (signal transducer and activator of transcription 5B)
- COL10A1 (collagen type X alpha 1 chain)
- UBE3B (ubiquitin protein ligase E3B)
- STEAP1B (STEAP family member 1B)
- MRPS2 (mitochondrial ribosomal protein S2)
- CHKA (choline kinase alpha)
- ESRRA (estrogen related receptor alpha)
- ATP6V1D (ATPase H+ transporting V1 subunit D)
- BABAM2 (BRISC and BRCA1 A complex member 2)
- BTC (betacellulin)
- FMO2 (flavin containing dimethylaniline monoxygenase 2)
- HRH4 (histamine receptor H4)
- PTK2B (protein tyrosine kinase 2 beta)
- ADCY2 (adenylate cyclase 2)
- AP1M2 (adaptor related protein complex 1 subunit mu 2)
- GABRR2 (gamma-aminobutyric acid type A receptor subunit rho2)
- PLEKHM1 (pleckstrin homology and RUN domain containing M1)
- ADGRB3 (adhesion G protein-coupled receptor B3)
- ESS2 (ess-2 spliceosome associated protein)
- NRG1 (neuregulin 1)
- FBXW7 (F-box and WD repeat domain containing 7)
- ASH1L (ASH1 like histone lysine methyltransferase)
- SNCA (synuclein alpha)
- CRB1 (crumbs cell polarity complex component 1)
- DAXX (death domain associated protein)
- ABHD2 (abhydrolase domain containing 2, acylglycerol lipase)
- RAB27A (RAB27A, member RAS oncogene family)
- ASRGL1 (asparaginase and isoaspartyl peptidase 1)
- BCLAF1 (BCL2 associated transcription factor 1)
- ECEL1 (endothelin converting enzyme like 1)
- ABLIM1 (actin binding LIM protein 1)
- AP3S2 (adaptor related protein complex 3 subunit sigma 2)
- MELK (maternal embryonic leucine zipper kinase)

Set: CPC014 A549 24H-BRD-A01317026-10.0
